Organism: Homo sapiens
Source: CM4AI KOLF21J CRISPRi Gene Perturbation Atlas, Harmonizome

Up-regulated genes (218):
ABCC12, ACTL10, ADGRG3, ADORA3, ADRA1B, ADRB2, AHRR, AMER2, ANGPTL5, APOH, ARB2A, ARHGAP5, ATP6V0D2, AVPR1A, AXIN1, BFSP2, BLTP3B, BRS3, BSPH1, BTBD16, BTNL2, C1RL, CABP4, CACNA1S, CALHM2,
CALHM5, CARD6, CCDC190, CCN5, CCNO, CDC20B, CDRT15, CEMP1, CFAP52, CFI, CH25H, CHI3L2, CHN2, CHRNA6, CHRNB3, CHST6, CIMIP2B, CLDN22, CLDND2, CLRN1, CNOT3, CNTNAP2, CPHXL2, CROCC2, CXCL2,
CXCR3, CYSLTR1, DAD1, DCLRE1C, DHH, DNAH2, DNAJB6, DNASE2B, DOCK6, DOK7, EBI3, ELAVL4, ELF4, EPN3, EPSTI1, ERICH3, ERMN, F2, FAM81B, FGF6, FOXG1, FPR3, GARIN6, GBP6, GJA3,
GNL3, GOLGA6B, GPR21, GPR33, GPRC5A, GREM1, GRIA2, GSTM5, H3-7, HCRTR1, HGD, HRG, HTR5A, IDO2, IGFL3, IHO1, IL22RA1, IRX1, ITIH2, IZUMO4, KASH5, KCNK9, KCNV1, KCTD21, KIAA1755,
KIF18A, KLK3, KRT76, LAD1, LAMP3, LCP2, LIMS3, LRRC1, LRRC72, LTB, MAGEC3, MAL, MAP1LC3B, MARCOL, MECR, MED8, MRPS9, MSL3, MYH7, MYLK2, NAT1, NIPAL4, NLRP8, NNMT, NOAZFP,
NR0B1, NR1I3, NR2E1, NUTM2B, NXPE1, ODAD4, ODAPH, OLIG1, OR2A1, OR52E5, OR5P3, P2RY6, PCK2, PDK4, PDP2, PGR, PHOX2A, PLPPR3, PNLDC1, PNMA6F, PNPT1, PRAMEF12, PRB4, PROK2, PTK6,
RASAL3, RECQL, RIMS4, RMP24, RTP1, SERPINB7, SFTA2, SFXN3, SHOX2, SHROOM4, SLAMF1, SLC22A8, SLC26A1, SLC6A12, SLC6A18, SLC6A3, SMIM28, SMIM32, SOSTDC1, SOX18, SPAG8, SPDEF, SPINK4, SPINK9, SPINT3,
SPMIP1, SPO11, SPRR1B, SULT1A2, SULT1C3, SUPT16H, TAAR2, TAF7L, TAS2R13, TAS2R5, TBATA, TDRD15, TEX101, THG1L, THTPA, TMEM131L, TMEM151A, TMEM181, TMEM86A, TMEM89, TNR, TRAF3IP3, TREML2, TRIM15, TRIOBP,
TTC27, UNC5CL, URAD, UROC1, USP26, USP36, VCAM1, VWA3A, WFDC11, WFDC6, YIPF7, ZAP70, ZNF14, ZNF32, ZNF611, ZNF735, ZNF778, ZNF804B

Silenced gene: TRMT11
